Organism: Homo sapiens
Source: Harmonizome dataset CM4AI KOLF21J CRISPRi Gene Perturbation Atlas
Set type: gene perturbation
Association: gene-gene perturbation associations by differential expression of gene A following perturbation of gene B
Measurement: gene expression by RNA-seq

Increased expression (413):
ADAM28, CDH9, CDH6, DEPDC7, ACP5, RNF40, RPL26, JCAD, ZFP92, CHRNA9, TESK1, PRR14, TMEM151B, SPATA20, DOK3, TRMT10A, APBB1IP, DNAJC12, NRG1, GRK7, ARRDC4, PCGF1, MPZL2, PPP2R5B, SPATA12,
SPMIP11, ATAD3C, KCTD16, BTN3A2, AKAP6, SLC22A4, LOC390937, PPP1R9B, MYRF, ZEB2, ADIPOQ, ZFP57, GUCA1B, OR2A7, SYDE1, UNC13D, FOXA1, ARHGDIG, SLC16A13, WEE2, FAM89A, DNAJC5G, NR1H4, RFT1, BTN3A1,
CSRP2, FAM167A, SLC26A4, ALKBH4, SLC6A18, RENBP, ZNF517, SLC46A2, TXLNB, PNMA5, THSD1, KCNE5, ZNF324, PARP10, ARRDC2, TMEM79, ADAMTSL4, ARSI, ZNF799, KCNE2, PLP2, TRIM47, LGALS1, CDK16, TMEM200C,
BRICD5, MISP, EIF1, PLK5, MAGED2, ALPK2, FBXO6, ADAD2, AIFM3, CLSTN2, OR2AG2, NME8, TINCR, VSTM2B, MRPL53, PPP1R1C, CMYA5, SYCP3, SLC16A9, NAGS, SNAP25, SPOCD1, ASB16, RAB3A, COL8A1,
FAM156A, TCL1A, ZNF816, ATP13A5, RPS2, MYH8, AANAT, YPEL1, USP6, LINGO3, OTOA, STAT4, ACP3, TPT1, TRPC7, CXCL13, IGSF23, RPL28, CATSPERD, PROX2, CYP2C8, FIMP1, ZNF221, SPI1, MISP3,
BORCS5, CENPVL3, ACP7, DYNLT2, CFAP97D2, PNMA6F, DRC10, SLC35H1, LASP1NB, TERB1, H2BC3, MPIG6B, CFAP65, CCN3, MINDY4, TEPSIN, MYOCOS, H2BC12, PLAAT2, CFAP418, LOC124909439, MASP2, PCDHB14, FCER2, CD79B,
LDHAL6A, CATSPER3, CCDC92, TLR5, MIA, GHRHR, CKM, GOLGA6L4, HMCN2, WSCD2, RPS18, PTPRQ, PTPRN, IRF5, SERTAD4, EDAR, ERVFRD-1, ZAN, PRRT1, ZNF688, ATP6V1G2, LAMTOR2, PRDM6, VSIG4, KCND1,
XKRX, CYLC1, ABCB11, NPIPB8, HSBP1, C1QTNF2, TIMM13, CASP10, PABPC5, C3, C2, ABHD10, SAMD15, MASP1, TMEM204, CERKL, CDT1, TTLL10, ERICH2, RFX8, RRP7A, ZSCAN1, SRRM5, ULK3, ADGRA2,
TMEM61, RARB, UGT2B15, OXSM, RTBDN, CXCR4, CRYBB3, ADGRA3, FNDC8, FNDC1, DUSP28, CMTM4, SMYD1, CEACAM19, FCN3, CELA2B, EIF4E2, FZD9, AZIN2, CMTM1, NBPF8, APOM, FBXO32, MRPL48, NGB,
LRRC32, ERMN, MPZL3, GABRQ, SH2D3C, TDRD12, PTCH2, LRRC25, EEF1A1, RIBC1, OR4D2, UFSP1, PLAC8, FERMT3, HNMT, CLUL1, TSPAN19, SRD5A2, RPL12, FBXO15, WNT4, CDC42EP1, FTL, SPRYD3, KLHDC1,
SCO1, ZC3H12A, ITGA11, NFATC4, RASGRP4, NASP, CRHR2, EMP1, NDNF, TRIM50, CD52, RGCC, SCARF1, MAP6, EBPL, LRRC17, CHRNA6, FBXO47, SFRP5, RNF128, UBE2J2, SERINC4, EPSTI1, RPL37, GPRC5A,
LHX1, TNFSF9, DNAH2, TLDC2, PADI1, GRIK3, UPP2, SPNS3, METTL24, FAM9B, C22orf23, ZNF319, IL32, SGMS2, CLEC2A, RHOJ, SGK2, OGFOD2, DKK2, ELL3, KIF1C, SNAI2, SNAI1, POPDC3, HRC,
PRCD, FBRS, CORIN, AGBL2, SERTM1, TULP2, NOS3, FADS6, SEMA7A, TNFSF4, EPO, CHRNB2, C2orf76, AOC3, TRAF7, AHCY, REM2, CYP27B1, POU3F2, SUN2, ITIH4, SULT1C4, TRPM4, TRPM2, RTP1,
VWC2, EPN3, TMEM86B, RPLP1, LAMTOR5, MT2A, CEBPB, RPS16, TMEM120A, GNAI2, CIZ1, SIX4, GAN, NDUFAF3, ARHGAP29, TCF20, GAL, AK5, PHACTR4, SAP18, MPND, H3-3B, KBTBD8, SNRPB2, SLC11A2,
HINT2, SINHCAF, SRSF2, TADA3, UBE2I, SMCO4, DDX31, ACTN4, ALPL, PSMD2, DNAAF5, RNF166, PSMC3, COL6A1, INTS10, PRR7, NOL6, EIF6, RBM42, RPS20, RPL6, KCTD1, ZNF891, ATAD2, SCPEP1,
TCEAL8, RPS9, ACO1, SPINDOC, PGM1, TAF13, POLR1D, TMEM44, SHFL, POMGNT2, NDUFA1, ATP5MF, LDHA, RCL1, CKB, KIAA0040, RHOC, ADIPOR1, TESC, IMPA1, LSM5, LIG1, DRC2, SLC25A5, ABHD12,
HES6, CENPA, TMSB10, DZIP1, H2AZ2, PLPP3, YIF1B, RECQL5, NPHP1, LZTS1, PDCD2, LRRC69, RPL5

Decreased expression (200):
THRA, SEPTIN1, MT1F, TTLL1, LEFTY1, FAM217A, FOSL1, ZNF20, COPS3, ZBTB6, CASZ1, CLIP3, SLC30A5, EFNA2, MATN4, GALK2, GVQW3, MCF2L, RUMY4, RNF152, GNB2, MED24, ATXN7L3B, RETSAT, REEP4,
PDCD4, TELO2, XNDC1N, PUSL1, TULP1, CRYBG3, KRTDAP, CERCAM, HECW1, VAC14, SPDYE1, FANCD2OS, SACK1E, SCN1A, HEPH, ALS2, ZSCAN25, PMFBP1, KCNMB3, EML4, FRMD8, KSR2, EPHX4, SMIM10L2B, MCOLN1,
ZBTB33, DEAF1, DUS3L, PLA2G15, HIC2, INTS5, MN1, DACH2, ZNF155, NDST2, SLC25A44, DPPA5, CCDC142, HSD17B14, TSPYL5, NRP1, ARL6, FMO4, GADD45B, NFKB2, ABHD12B, TCEANC2, H3C4, ASH2L, INPP1,
PIP5K1A, CHST7, B3GAT2, SYT4, DYNLT5, ARMH1, IRAG1, SERPINB9, MARK2, EFCAB13, TRMT9B, WDR44, ACSL4, ZSCAN31, SEMA3C, SCFD2, CAMKMT, MRS2, NXNL2, HAPLN1, RSAD1, DAZL, TMEM109, PRR3, KPNA3,
SMIM24, GPR135, CYP19A1, CCDC40, ZNF544, MAGI2, HYDIN, MAP3K10, TNKS2, BDP1, LMF1, NOMO3, FN3KRP, FASTKD1, EPHB1, KIF16B, CBX2, FMNL3, TSHZ2, SPIN4, HERC1, PDS5A, GNA14, HSPG2, LRRC8D,
DBT, TRIM62, PARD3B, ZFHX4, ARAP1, C21orf91, ADGRG5, DDR2, GLT8D2, MEPCE, EXOSC4, LNPK, TNPO1, TMEM161B, DNAJC10, IL17RA, PRKD1, SCRIB, RAB3IP, ANGPT1, NRL, HRH2, NRXN1, TOX4, CEP250,
ZBED4, ATXN7, GPC6, UBR5, PLA2G3, TEK, APAF1, AMN1, UBE2J1, CNTNAP2, ERO1A, ABCB7, RBFOX2, PTGIS, GNB1, LHFPL4, NSRP1, C13orf42, ADISSP, COQ10A, ZNF106, ZMYM6, IGSF9, LNX1, VASN,
ALOX5, TLL2, PHF21A, LRPPRC, GLMN, ZFP62, ASH1L, ARFIP2, TBC1D16, GRID2, TSACC, PPP2R5D, PLAAT5, BTG2, ACP2, ZNF646, RASEF, GALNT16, DPP4, CRACR2A, BBS10, ZNF701, DIO2, CYFIP1, ZNRF1

Gene list: CDC73
cell division cycle 73. This gene encodes a tumor suppressor that is involved in transcriptional and post-transcriptional control pathways. The protein is a component of the the PAF protein complex, which associates with the RNA polymerase II subunit POLR2A and with a histone methyltransferase complex. This protein appears to facilitate the association of 3' mRNA processing factors with actively-transcribed chromatin. Mutations in this gene have been linked to hyperparathyroidism-jaw tumor syndrome, familial isolated hyperparathyroidism, and parathyroid carcinoma. [provided by RefSeq, Jul 2009] (NCBI Entrez Gene Database, 79577)
